# IONIZING RADIATION

Organism: Mus musculus
Source: PTMsigDB
Category: sites that change under a treatment, curated by PhosphoSitePlus

Proteins with sites that go up (6):
- H2ax (H2A.X variant histone): S139 up
- Chek1 (checkpoint kinase 1): S345 up; PMID 12234250, 12629044
- Mapk8 (mitogen-activated protein kinase 8): T183 up; PMID 18316603, 19220809
- Trp53 (transformation related protein 53): S20 up
- Bid (BH3 interacting domain death agonist): S78 up; PMID 16122426, 16122425
- Trim28 (tripartite motif-containing 28): S824 up; PMID 18406327, 19047460

Proteins with sites that go down (1):
- P84244: S10 down
